Organism: Homo sapiens
Source: Harmonizome dataset CM4AI KOLF21J CRISPRi Gene Perturbation Atlas
Set type: gene perturbation
Association: gene-gene perturbation associations by differential expression of gene A following perturbation of gene B
Measurement: gene expression by RNA-seq

Increased expression (194):
CRYGN, NEU4, ROPN1B, NFAM1, POTEF, PAX5, GLUD2, PRM1, ACSM1, ADAM2, TMEM151A, TNNI2, CNGB3, BOLL, IRAG2, IL1RN, GJC2, SPAAR, TM4SF19, ADAMTSL2, GP2, PCDHA3, IRF5, HS3ST6, TMEM176A,
TMPRSS11A, CELF3, TMPRSS11D, LDHD, TACR2, CD19, TSHB, WDR87, CD93, COL16A1, TMEM71, FSCN2, BSX, MEIKIN, ADAMTSL5, ADGB, TRIM73, CA6, TNIP3, PLXNB3, PAX3, KCNJ5, GJB1, SOX18, CELA3A,
ZNF648, OR51L1, TMEM212, ASB5, SAG, CEACAM8, TAF9B, KY, PTH1R, TLE7, DEPP1, CFAP206, GSG1L2, SERTM2, RHEX, H4C15, IRF2-DT, ADAMTSL4-AS2, IL6ST-DT, WASH8P, MIOX, OR52E5, C15orf62, XPNPEP2, TPBGL,
GPR4, SYCP2, FAM153A, VSX2, DSG1, MAL, MSX1, IL6, AWAT1, ZAR1L, GPR85, GDF9, LTB, LRRN4CL, GATA2, CSNK2A2IP, EGR2, SMIM17, OR56A3, RETN, VHLL, CTAGE9, LYZ, TCF21, PDCD1,
SLC6A20, TRIM7, PRR15L, KCNJ15, CDC20B, SERPINB11, FATE1, FSHR, LMOD2, LRRC15, TRIM50, MEFV, NPHS2, SULT2A1, WFDC9, WFDC6, KAZALD1, SAXO3, MESP1, LAMP3, CETP, CCDC83, SMPD3, TEX26, ARSH,
FAM181A, CPLX1, SLC39A12, TREML1, SLC17A3, MUC20, NPIPA8, KRTAP2-3, PHOX2A, S100A1, NPY2R, ARGFX, CD8A, CLEC1A, CHRDL2, DEFB135, PCDHAC2, R3HDML, ZC2HC1B, SLC51B, GP1BA, CARF, C19orf81, CD36, PDCD11,
GPC3, LYAR, NGEF, PNMA8B, NLRC3, CCDC183, CD96, CA1, MMP19, ATP8B4, PTGER4, CRYBA1, FOSL1, CWC22, DRC8, ELMO1, SLF2, BLOC1S2, C8orf88, TJP1, HS6ST2, OMD, POP1, TSLIG3A, NLRC5,
MANBAL, JADE1, GFAP, DBNDD1, LRP6, ACYP1, TSPYL4, KLHL34, EDIL3, IGF1R, PEX5L, LCTL, PER2, LTBR, MARK2, PNPLA8, PRRC2B, ZNF2, TJP3

Decreased expression (108):
YEATS2, SIX1, FCRLB, CCDC121, ENPP3, ADH6, CFAP99, TUBA3D, MMP3, PCDHGB1, PATE2, CCDC17, ARHGDIG, OXER1, ZNF774, GPR75, GADL1, GSTM5, TOMM20L, PGAM5, ITIH6, GPAT2, IGFL3, BTBD19, TRPV3,
ZIC4, FRG2C, SIM1, GOLGA6L7, BSPH1, HK3, LGSN, RSPH10B, TTC24, RAD51AP2, KLRF1, CAPN9, MAP3K19, ZNF703, UTF1, ECI2, TBL2, YAE1, TNFRSF1B, ELAPOR1, LAMC1, TUBB2B, PAXIP1, PYCR2, CCR5AS,
NXPH1, CDCA3, SLC38A12, TXNDC12, OPTN, ABTB1, ATP6V1G2, SPATA32, LURAP1L, C17orf114, GCC2, GP6, EIF4A2, PSMB2, MRPL50, KIRREL2, PREPL, NPSR1, TRAF4, USP18, ZNF750, PRMT9, CHST2, REEP6, SYNPR,
LPGAT1, KCNJ4, RAB5IF, ADIPOR2, BCAR1, MRI1, S1PR1, TPT1, C2orf80, TP53TG5, ATOH7, EXOG, OLFML2A, ADD3, PSMB5, GCSH, ASCC1, OGDHL, ITPRID2, SIT1, MRTO4, PIGL, ZYG11B, MREG, ANKRD26,
DOCK10, TRIM33, CALY, DHX58, FTH1, WSCD2, USP35, PALM3

Gene list: AGXT2
alanine--glyoxylate aminotransferase 2. The protein encoded by this gene is a class III pyridoxal-phosphate-dependent mitochondrial aminotransferase. It catalyzes the conversion of glyoxylate to glycine using L-alanine as the amino donor. It is an important regulator of methylarginines and is involved in the control of blood pressure in kidney. Polymorphisms in this gene affect methylarginine and beta-aminoisobutyrate metabolism, and are associated with carotid atherosclerosis. Alternative splicing results in multiple transcript variants. [provided by RefSeq, Apr 2015] (NCBI Entrez Gene Database, 64902)
